Gene list: MGS626 Human old quad type2 diabetes v healthy GSE19420
Species: Homo sapiens
Database: Enrichr library SysMyo Muscle Gene Sets
Study: GSE19420
Set type: genes differentially expressed in disease samples or models against controls
Resource: http://sys-myo.rhcloud.com/

Down-regulated or lower (11):
ABCA1 ABCG1 ACADL MSH2 NANP NUP35 PATL1 PRMT3 SPAG8 TASP1 THAP1
